Organism: Mus musculus
Source: Enrichr library RNAseq Automatic GEO Signatures Mouse
Set type: genes differentially expressed between conditions of a GEO RNA-seq study

Up-regulated or higher (250):
1700001K19Rik 1810009A15Rik 2610042L04Rik Abcb1b Abracl AC139131.1 Acsl5 Acsl6 Adnp Aldh1a1 Ang Ankrd49 Anxa11 Apba2 Atp5f1e Atp5if1 Atp5pb Bloc1s2-ps Btla Calr Cass4 Ccdc191 Ccdc194 Cd209c Cdkl3
Cenpb Chmp2a Ciao2b Clca3a1 Clca4a Coq7 Cpt1c Cyp4f41-ps Cysltr1 D830030K20Rik D8Ertd738e Dcn Dio3 Dmkn Dnah7a Dnajb11 Dnajc9 Doc2g Dok2 Dpm1 Ebna1bp2 Ecel1 Ehf Eme2 Erp29
Etv4 Fam174b Fam216a Fancc Fbf1 Fermt1 Folr1 Foxd3 Fst Ftsj3 Fundc2 Galnt2 Gas1 Gemin6 Gm10108 Gm10146 Gm10406 Gm11218 Gm13123 Gm13237 Gm14288 Gm14445 Gm15387 Gm16074 Gm21742
GM21833 Gm27029 Gm3002 Gm3264 Gm3468 Gm3488 Gm3558 Gm3667 Gm3752 Gm4202 Gm4204 Gm42791 Gm5796 Gm6335 Gm6829 Gm7334 Gm7451 Gm7666 Gm8108 Gm8281 Gm9027 Gm9531 Gngt1 Gpatch4 Gpc3
Gps2 Grin3a Gtf3a Gtf3c6 H3c14 Hecw2 Iffo1 Il17d Irx5 Jph3 Kcnh8 Krcc1 Kynu Larp7 Leng9 Lhfpl5 Lif Llph-ps2 Lrp2 Lsm3 Lsm4 Luzp4 Lyrm2 Mak16 Map3k20
Mapk8ip3 Mix23 Mlkl Mroh8 Mrpl18 Mrpl51 Mrpl52 Mrto4 Myl6 Myl9 Naa10 Ncbp2 Nckap1l Ndufa5 Ndufb9 Nes Nlrc4 Nlrc5 Nlrp5-ps Nxf2 Ofd1 Oprl1 Optn Otx2 Pakap
Papss2 Pcdhga4 Pdap1 Pdcd5-ps Pdf Pfkl Pfkm Piezo2 Pih1d1 Pla2r1 Plb1 Pln Polq Polr2l Polr3d Prmt2 Psd3 Psma4 Pspc1 Pyurf Qtgal Rab24 Rab43 Rapgefl1 Rbbp8nl
Rbm43 Rdh14 Rex1bd Rexo4 Rfc4 Rnf187 Rnf215 Robo3 Romo1 RP23-325D10.3 RP24-125B17.1 Rpl30-ps9 Rpl36 Rprm Rps12-ps9 Rrp36 Rsph3a Rtl1 Sdc4 Serpina3i Serpine1 Sh2d1a Shisa3 Slc35b2 Slc39a7
Slc51a Slc60a2b Smarca2 Smarcc2 Smim22 Snrpg Sorbs3 Spef1l Spin2c Spta1 Srsf12 Stk11 Tagln3 Tchh Tead3 Tigd3 Timm21 Tmco4 Tmem141 Tmem200a Tmem229a Tmem254 Tmem98 Tmprss11f Tmsb15b1
Tnnt1 Tor1b Tpm1 Tpm2 Tpm4 Tpt1-ps3 Traf4 Trap1a Ttn Tubb6 Tyw2 Unc45b Uqcrb Utp11 Vwa1 Wdr55 Wnt5b Xlr3c Zc3h8 Zcchc17 Zfp608 Zfp781b Zfp821 Zscan30 Zzz3

Down-regulated or lower (250):
Gm16276, Usp21, Arl14epl, Gm45140, Mast3, Zfp654, Klhdc1, Creb3l2, Manea, Cpne3, Esrrb, GM20388, Synj1, Rps6ka3, Ltn1, Itga9, Arhgap17, Rps23-ps1, Iqsec2, Rps2-ps10, Gm12944, Ift56, Tmem243, Castor2, Fut9,
Cecr2, Gm4332, Itgal, Sult2a3, Brwd3, Aldh1a2, Gm15501, Pcbp1, Cd164, Baz2a, Stxbp1, Dym, Gm15091, Cbll1, Gm14308, Xk, Heatr4, Sec24a, Slc2a3, Agtrap, Tmem263, Gm15516, Gchfr, Gm45062, Ttc29,
Calcrl, Camta1, Foxn2, Ndrg4, Arid3a, Fnip1, BC005537, Tcaf2, Inhbb, Zic3, Notch4, Ube2e1, Gm43110, Cfap53, Ephb3, N4bp2, Gm9790, Gm20430, Slc16a12, Cnot6l, Slmap, Gm4366, Socs2, Crim1, Sema4f,
Gm21028, Mpv17l, Tpt1, Gm13230, Vma21, Ocln, Zfp953, Acbd7, Ttll7, Map3k2, Atn1, Kmt2c, Inhbc, Scd1, Rpl10-ps3, Nrip1, Igf2bp2, Pcsk4, Dusp16, Jdp2, Cd2, Fcho2, Fam217b, Eif4ebp2, Cbfa2t2,
Ipo7, Nupr1, Zfp729b, Itgb3, Lrrc75a, Syncrip, Mov10, Swt1, Dgkk, Cpeb2, Ankrd45, Bcl3, Elavl2, Gng12, Scmh1, Fndc3b, Nfat5, Samd11, Acbd4, Medag, Cd84, Ubqln2, Gm4294, Igf2, Gm9797,
Hmga2, Ammecr1, Cdyl2, Tram2, Rab14, Eif1, Usp32, Tcl1, Sall3, Rab7, Prdm14, 1700007E05Rik, Gm10323, Tulp3, Gm18588, Jam2, Vamp4, Kif2a, Niban1, Nat8f3, Usf3, Wasf2, Tes3-ps, Cdc73, Mdfic,
Slc25a30, St6gal1, Ccdc121, Pclo, Purb, Sgpl1, Gm7336, Zfp459, Trps1, Ncam1, Oxct2a, Lrrc34, Rps27, RP23-457I3.2, Adamts14, Ccni, Grhl1, Zmat3, P4htm, H2ac5-ps, Sgo2a, Nr1d2, Synj2, Klf4, Zfp120,
Sh2d5, Suz12, Nanog, Nid1, Peg10, Syt7, Rpl23a-ps3, Actg1, Pam, Nr4a3, Gm28551, Ptpn12, Mreg, Tbc1d15, Rasgrp1, Rabggtb, Pcbp2, Rhoa, Gabrp, Rbpms, Fgf4, Prkaa2, Hmgcr, Sp1, Hexb,
Gm18537, Rpl22l1, Stam, Atg13, Pcdhgc3, Ralb, Ttc39b, Zbed6, Pck2, Neurog1, Klf3, Sec14l1, Usp28, Pcnx3, Lrrc31, Tet1, Fam78a, S100a7a, Zfas1, Fam222a, Tet2, Ppp1cb, Slc38a2, Gpt2, Xrn1,
Fkbp1a, Atp5mc2, Mymx, Gm20509, Gm29609, Nfatc2ip, Btbd3, Bard1, Cln5, Sgo2b, Kcnmb4, Eef1a1, Brd4, Clstn3, Chac1, Rps27a-ps2, Gmcl1, Itpr3, Fzd4, Ncoa2, Zmym3, Spry4, Adam10, Fgf17, Lgals9

Gene set: Chd1 Output Rapid Epiblast GSE57609 1
Study: GSE57609
